CPC006 PC3 24H-temsirolimus [ci779]-10.0
Homo sapiens, Enrichr library LINCS L1000 Chem Pert

Set type: genes differentially expressed after treatment with a drug or compound
Resource: https://clue.io/

Up-regulated or higher (69):
ABCF2 ABI2 AFF1 AKR1C1 ALDH1L1 ALOX5AP ANK2 ARHGAP25 ASMT ATP6V0A1 ATP6V0A2 ATP6V0C BET1 CA4 CAPN10 CASP10 CEBPD CFLAR COMMD4 COPS7B COPS8 CRH CRYZ CTSL DCAF6
DDR2 DENR DST DUSP22 ETV2 EXOSC4 FASTKD2 GCLC GJD2 GPBP1L1 GRIK1 GRM4 GZMK HSPA1L HUNK HUS1 ICAM2 IDH2 INF2 INTS3 IPO7 JAG2 JPT2 KBTBD11 KLHL9
LINC03124 LMF2 MAPRE3 MARS1 MLEC MOCS2 MRM2 NFATC4 NPHP4 NVL POP4 PSPH RELB RTN3 SCCPDH SKP1 TAF1D TCP11L1 TP53

Down-regulated or lower (57):
HMGCS1 DHRS2 EXOSC4 CSRNP2 GAP43 ALOX12 PIN1 GFRA2 CREBBP GGTLC2 REX1BD DDT CROCC ANXA5 DRAM1 EIF4ENIF1 CALML4 CSRP2 PTPRC CFLAR TNIP1 GABRG2 BABAM2 ESR1 EED
BZW1 CR2 SCRN1 GUCY1A2 EIF4EBP1 TENT4A DPP6 ARFIP1 KANSL1L HGFAC COASY NIBAN1 ALOX12B MTNAP1 IFNA2 GPX7 CASK FUS C19orf53 ATP7A BMP1 INTS15 ARMCX6 DICER1 ANKHD1
GART GRN NCK2 C2 CPEB1 FOLH1 ADH5
